# Tristetraprolin Ttp Splenic Triple GSE60243 1

Organism: Mus musculus
Source: Enrichr library RNAseq Automatic GEO Signatures Mouse
Set type: genes differentially expressed between conditions of a GEO RNA-seq study

Up-regulated or higher (250):
Abca13, Ache, Ackr1, Add2, AI607873, Ank1, Ankle1, Apol10a, Apol11a, Apol11b, Apol7c, Apol9b, Rad54l, AU021092, Aurkb, B3gnt3, B4galt6, Brip1, Btnl10, Bub1, Ca2, Cadm3, Camp, Capza1-ps1, Card9,
Ccna2, Ccnb2, Ccne2, Ccnf, Cd101, Cd177, Cd1d2, Cd300lf, Cd5l, Cdc6, Cdca2, Cdca3, Cdca5, Cebpe, Cenpe, Cenpf, Cenps, Cep290, Cep85, Chd9, Chil3, Clcnka, Clec4e, Clspn, Cmpk2,
Cort, Cpox, Crocc2, Csf3r, Ctnnd2, Cyp3a63-ps, Cysltr2, Ddx4, Depdc1a, Cit, Dhrs11, Dmtn, Dna2, E2f8, Eif2ak2, Elane, Eme1, Entpd3, Epb42, Epx, Esco2, Espl1, F930017D23Rik, Fanca, Fbxo24,
Fcnb, Fhdc1, Fn3k, Foxd4, Gbp2b, Gm10359, Gm11735, Gm12663, Gm12671, GM13225, Gm13230, Gm13237, GM14548, Gm15931, Gm16464, Gm21411, Gm3468, Gm5900, Gm6548, Gm6645, Gm7285, Gm7658, Guca1b, Gvin-ps3, Gvin-ps4,
Gvin1, Gvin3, Gypa, Hdc, Hemgn, Hjurp, Hk3, Hmbs, Ifi204, Ifi206, Ifi213, Ifi44, Ifih1, Ighv1-14, Ighv1-25, Ighv1-62, Ighv2-6-8, Ighv2-9, Ighv3-2, Ighv4-2, Ighv5-1, Ighv5-15, Ighv7-2, IL1F9, Il1rn,
Irf7, Irgc, Isg15, Itgam, Itgb2l, Kel, Kif11, Kif14, Kif15, Kif20a, Kif23, Kif2c, Kif4, Kntc1, Kpna2rt, Lcn2, Lilra5, Lilra6, Lin28a, Lipo3, Ltf, Mageb16, Mapk13, Mcm10, Metap1d,
Mki67, Mmp25, Mmp27, Mmp8, Mmp9, Mpo, Mri1, Ms4a4b, Ms4a8a, Mxd1, Mybl2, Ncapd2, Ncapg, Neil3, Nfe2, Ngp, Nlrp12, Nusap1, Nxpe2, Nxpe4, Nxpe5, Oas1g, Oas2, Oas3, Oasl1,
Oasl2, Obox8, Or5m3b, Or5m9, Or6k2, Padi4, Parp12, Pbx4, Pclaf, Pdk1, Pif1, Pik3r6, Pla2g2f, Pla2g4c, Pram1, Prc1, Prg2, Prr11, Prtn3, Rab44, Racgap1, Rad54b, Rasgrp4, Rbm44, Rec114,
Rec8, Rhag, Rhd, RP23-179K7.3, RP23-313J14.7, RP23-9C19.1, RP24-229E19.1, Rpl34-ps1, Rps3a2, Rps3a3, Rrm2, Serpina3f, Sgo1, Sh2d1b1, Gda, Slc43a1, Slc43a3, Slc6a4, Slco4c1, Slfn14, Slfn4, Sox6, Spag5, Srp54a, St6galnac1,
St6galnac2, Stil, Sult2b1, Syt14, Tal1, Tcf19, Tedc1, Tent2-ps1, Tfrc, Tmcc2, Top2a, Tpx2, Trim10, Trim12a, Trim30d, Trim5, Trim58, Troap, Tspo2, Tuba1b, Uhrf1, Usp18, Rad51, Ypel4, Zfp600

Down-regulated or lower (250):
Ighv1-59, Dsc3, St6galnac5, Hsd17b7, Angpt2, Slc36a2, Ighd, Rab6b, Rab33b, Or10aa1, RP23-399A18.8, Pea15a, Cd55, Adm, Spata31e2, Tbx19, Ehd3, Or10aa4-ps1, Fcrla, Meox1, Lmod1, Zbtb10, Clu, Hdhd5, Siglech,
Gm3375, Grm1, Cpm, Prph, Mid1, Gabrq, Lef1, Itln1, Col6a5, Ryr1, Arl4c, Hlf, Pirb, Cyp39a1, Lpl, Nova1, Gm4735, Map2, Vmn1r-ps128, Gm2427, Polr3h, Cnn3, Tpbg, Itga8, Scn4b,
Zfp949, Gm3558, Gm3411, Cyp21a1, Ighv1-72, Gm6969, Rftn2, Gm13394, Erdr1x, Gpr156, Ceacam2, Tspan15, Cfap74, Ift81, Gpr141b, Clec9a, Tnfrsf1b, Dsc2, Slamf6, Ccdc61, Kpna2, Vwc2, Nrn1, Gpr176, F2rl1,
Mobp, Ighv6-3, Gm13238, Tekt2, Plppr5, Prss12, Trim34b, Grem2, Hs3st1, Ighv1-22, Ifi202b, Esrrg, Ighv1-81, Zan, Ighv1-39, Igfbp3, Eps8l1, Il5ra, Ighv1-53, 3425401B19Rik, S1pr1, Ankrd33b, Cybrd1, Gpat3, Ccr7,
Dusp10, Cd300lg, Syt1, Orm2, Capza1, B3gnt8, Serpina1b, Rcan2, Gm8935, Igfbp5, Apoa4, Morn4, Npy1r, 4930523C07Rik, Pdlim3, Nmrk1, Lama3, Dbp, Ryr2, Jakmip3, Gm8276, Ighv1-76, Ralgps2, Ddx25, Ampd1,
Gm38050, Unc13a, Lynx1, Lipc, Tcerg1l, Gm13534, Ighv5-16, Gal3st2, Rnf26rt, Trpv6, H2-M2, Prkcz, Pira13, Plcd3, Gpatch11, Rab7b, Actg2, Gvin5, Rhoh, Srpx, Niban3, Cpe, Mybpc2, Mfap5, Ephb6,
Jph1, Mark1, Ebf1, Xcr1, Pira1, BC035947, Trib2, Rims2, Entpd5, Prkd1, Alox5, Abi3bp, Ighv1-26, Pla2g5, Cadm2, Rps3a1, Rps7-ps3, Ctps2, Pira2, Naalad2, Ppargc1a, Ighv1-75, Pcp4l1, Ednrb, Cxcl13,
Slc26a10, Cntn4, Slc1a2, Hcrtr2, Lipn, Ankrd29, Myh13, Atp1b1, B430203G13Rik, Vsig8, Gm9765, Sbsn, Gm6882, Fndc7, Gm21596, Enpp2, Zfp974, Gm8116, Fcrl5, Gm21748, Or10aa3, Lipo2, C1s2, Acta2, Ms4a12,
Tmt1a2, Cacna2d3, Ccdc122, Pianp, Ighv10-3, Stc1, Postn, Ighv1-62-2, Rbpms, Coch, Tdrp, Crip3, Cilp, Gm11821, 1110059E24Rik, Ero1b, Sox4, Prune2, Gal3st2b, Avil, GM21860, Cbx7, Sh3bp5, Zkscan16, Dclk1,
Rtraf-ps, Cd3e, Znf41-ps, Sulf1, Zfp82, Ighv1-36, Rapgef4, Stra6, Otud1, Trim68, Sgpp2, Ighv1-61, Opcml, Zfp868, Rgs4, Ighv8-6, Ppp3ca, Lepr, Tbc1d30, Ighj1, Catspere1, Gm18445, Vldlr, Spock3, Dgka

Study: GSE60243
